Organism: Rattus norvegicus
Source: Enrichr library DrugMatrix
Set type: genes differentially expressed in rat or human cells and tissues after a compound
Resource: https://ntp.niehs.nih.gov/drugmatrix/

Up-regulated or higher (299):
Cdo1 Pnp Erlin1 Cisd1 Adi1 Pole4 Cyp2e1 Tmem126a Cstb C13h1orf115 Slc37a4 Mrpl9 Ei24 C9 Mtch2 Ahcy Mrpl17 Lrp11 Hacl1 Rpl10a Tprg1l Pfdn1 UGT1A6 Rps15 Rps3a
Lmbrd1 Gemin6 Osbpl9 Hp Ints13 Rbp1 Yrdc Nnt Fmo1 Pbld1 Prkd3 Rpl10 Pold4 Acadm Ube2v2 Ldha Akr1d1 Dpys Hspe1 Serf2 Rdh16 Polr2g Cyp1a1 Fkbp11 Tmem14c
Pah Abcb6 Ppp1r3c Bcas2 Gadd45a Nupr1 Itpa Sparc Ppif Cmbl Mrpl53 Ndufb8 Cdc50a Vps29 Abca8a Serpina10 Bola1 Pck1 Cd14 Rab11a Rps17 Pxmp4 Dpyd Herpud1 Tbca
Tmem205 Dnaja2 Pnrc2 Cyp1a2 Plcg1 Rps20 Psmb7 Alas2 Nr0b2 Sar1b Polg2 Stat3 Tmt1a Jagn1 Nit2 Pnpla2 Wdr12 Slc22a18 Dcxr Tmed7 Mrps23 Sc5d Srsf11 Selenop Scp2
Cox7a2l Plbd2 Mcee RGD1561181 Cib1 Ftcd Psme1 Hadh Fcna Furin Maf1 Anxa1 Atp6v1h Psmb10 Mrps7 Tmem223 Timm10 Yipf1 Pfdn5 Gamt Fth1 Btf3 Spcs3 Atp5mc1 Proc
Hadhb Cyp2c6 Glyatl2 C1qc Tnfrsf9 Mtarc1 Rheb Ephx2 Txndc15 Baat Cela1 Cxcl1 Nudt7 Vps25 Nsun2 Rnls Vdac2 Hexa Ddc Nedd4 Gpat4 Tmpo S100a4 Atp6v1c1 Icam1
Rcl1 Ube2b S100a9 Lage3 Phpt1 Rps11 Cyp2c22 C5l1 Acad8 Usp5 Ppp2r5e C18h18orf32 Cyp3a18 Zfand6 Ivns1abp Pon1 Fam98a Alcam Haao Khk Hsd17b2 Acadvl Grpel1 Sec11a Psmd3
Pitpnb Cul3 Acox2 G0s2 F5 Atp6v0b Slc22a1 Isca1 Cnppd1 Cept1 Mrpl16 Cyb5a Naxd Ipo7 Slc25a33 Rpl6 Tp53i13 Hspb8 Tyrobp Ythdf3 Creg1 Ndufa5 Ugdh Rpl12 Rps6
Ndufb11 Urah Alb Mrps24 Rack1 Msrb1 Use1 Gys2 Cops9 Retsat Cpt1a Npc2 Txn1 Uba2 Rps19 Marchf6 Tmcc2 Uso1 Tnfsf12 Rps10 Xylb Mpnd Ppa1 Htra1 Tmem256
Mrpl15 Selenof Mdh2 Stt3b Apcs Bsg Minpp1 Rraga RGD1564906 Rarres2 Rpl32 Asgr2 Serpind1 Rmnd5a Gusb Psma6 Stat2 Dsp Churc1 Babam2 Hprt1 Serping1 Ubxn6 Pccb Dram2
Tat LOC679725 Usp3 Immt Gadd45gip1 Jade1 Eif2s1 Ttc1 Sult1e1 Pfkfb1 Slc38a2 Serpina3c Stap2 Kgd4 Decr1 Nr1i2 Cyp17a1 Bri3 Cops4 Ccl6 Enpp2 Lrp1 Prdx2 Eif2s2 Mrps33
Stmp1 Mrps16 Atp5pb Aadac Bzw1 Rpl23 Atp5mc3 Degs1 Pigu Gc Hspa8 Uox RGD1563521 Dmac1 Gnpnat1 RT1-Da Tcp1 Clic2 Ssna1 Ung Dio1 Mtarc2 Acaa2 Fmo5

Down-regulated or lower (301):
Aadat, Abat, Abcc2, Abcc6, Acadl, Acads, Acat1, Acly, Acsl1, Acsl4, Acss2, Acta2, Adh1c, Adipor2, Adora3, Adra1b, Adtrp, Agt, Agxt2, Akap4, Akr1a1, Akr1c14, Akr1c3, Aldh3a2, Aldh6a1,
Amacr, Anapc5, Ang, Anp32a, Apoa1, Apoa2, Apoe, Arf5, Arhgef19, As3mt, Asgr1, Asic3, Atp5f1a, Atp5f1c, Azgp1, Banf1, Bckdhb, Bmp1, C1s, C3, C4bpa, C4bpb, C8b, Ca3, Canx,
Capn15, Cavin3, Cbs, Cd3d, Cd74, Cdip1, Cdv3l1, Ceacam1, Cebpa, Ces1c, Ces1e, Cfi, Clec4f, Cltc, Clu, Col18a1, Comt, Cp, Cpb2, Crot, Csad, Ctdsp1, Cth, Ctsc, Cxcl12,
Cycs, Cyp2a2, Cyp2c11, Cyp2f4, Cyp3a23-3a1, Cyp4f6, Cyp51, Cyp7a1, Dapk1, Ddx6, Dnajc3, Dnase1l3, Dstn, Dusp2, Ebp, Ebpl, Echs1, Eci3, Emc10, Enpep, Enpp3, Ephx1, Etfb, Ethe1, F10,
Faap24, Fabp1, Fads1, Fah, Fahd2a, Fasn, Fbp1, Fbxw5, Fetub, Fgb, Fh, Fmo3, Fzd5, G6pc1, Gbe1, Gck, Gckr, Ghdc, Gjb1, Glod5, Gls2, Glul, Gnmt, Grhpr, Gsr,
Gsta2, Gstm1, Gsta3, Gstt3, Gucy1b2, Hal, Hand1, Hao2, Hhex, Hibadh, Hmga2, Hmgcs1, Hnrnpm, Hrg, Hsd17b10, Hsd17b6, HSD3B, Hspa5, Hspb3, Iah1, Ibsp, Idi1, Itih4, Kank1, Katnbl1, Kcna2,
Klf9, Kmo, Kynu, Lamp2, Lcat, Lhfpl3, Lhpp, Lipc, LOC120101643, LOC120102456, LOC302085, Lypla1, Lypla2, Map2k5, Masp2, Mat1a, Mgat4b, Mif, Mpc1, Mrps5, Msmo1, Mst1, Mvd, Mxd4, Myd88,
Napa, Ndfip1, Ndufa3, Ndufb10, Ndufb7, Ndufs2, Ndufv2, Nfib, Nit1, Nlgn2, Nme2, Nomo1, Nrep, Nsdhl, Nudt4, Oaf, Orm1, Osgin1, Otc, P4hb, Pabir1, Pacc1, Park7, Pdia3, Pdia4,
Pecr, Peli1, Pemt, Perp, Pgap6, Pgrmc1, Pgrmc2, Pigr, Pklr, Plau, Plg, Pmvk, Popdc2, Ppm1f, Ppp2cb, Ppp4r3a, Prdx1, Prelid1, Psma4, Psmb3, Psmb4, Psmd2, Pts, Pxmp2, Rad23b,
Rai14, Rbbp7, Rbm25l1, Rbm8a, Rcbtb2, Reep6, RGD1565157, Rida, Rnase4, Rnf130, Rpl18, Rpl39, Rps8, Rpsa, Rrp7a, S100b, Sap18, Sdc2, Sdf4, Serpina3m, Serpina3n, Serpini2, Sert1, Shmt2, Sigmar1,
Slc10a1, Slc25a20, Slc27a2, Slc38a4, Slc6a18, Slpi, Smad5, Sod1, Spon2, Spp2, Srd5a1, Srsf5, Ssr3, Stac3, Stard10, Sult1a1, SULT1C1, Sult2a1, Sumo3, Swi5, Tacr1, Tgm2, Tgoln2, Tle5, Tmbim6,
Tmed2, Tmed9, Tmem150a, Tmem176a, Tmem183a, Tnf, Tollip, Tpsb2, Tpt1, Trap1, Tsc22d1, Tst, Tubb4b, Ubqln1, Ugp2, Ugt2b15, Vegfa, Vps51, Vtn, Wbp1l, Wdr83os, Wsb2, Xirp1, Ywhag, Zfp36l1

Gene list: Altretamine-40 mg/kg in Corn Oil-Rat-Liver-0.25d
